Organism: Homo sapiens
Source: Enrichr library LINCS L1000 Chem Pert Consensus Sigs
Set type: genes differentially expressed after treatment with a drug or compound
Resource: https://maayanlab.cloud/sigcom-lincs/#/Download

Up-regulated or higher (248):
ABHD2, ACAA1, ACP2, ACSL5, ADAM8, ADGRG6, ADIRF, AGPAT5, AHNAK, AHNAK2, AK1, AKR1C3, ALAD, ALDH1A1, ALDH2, ANK3, ANPEP, ANXA1, ANXA9, AOPEP, APLP2, AQP1, ARL4A, ATP8B1, AZGP1,
BAG1, BAX, BCAS1, BLNK, BMP4, BPHL, BTG1, C2CD5, CA2, CCDC86, CD151, CD200, CD40, CDC20, CDH1, CDKN1C, CDS1, CENPU, CFI, CFLAR, CHFR, CLDN4, COBL, CRABP2, CTBP2,
CUX1, CYB5R2, CYBA, CYP4B1, DACH1, DEFB1, DEGS1, DENND1B, DHFR, DHRS7, DKK1, DNAJB6, DNAJC7, DNASE1L3, DNM1L, DST, EFNA1, EGR1, EIF5, ELOVL1, EMX2, ERBIN, ESR1, ETNK1, EXPH5,
F2RL1, FAR2, FAXDC2, FBP1, FCER1G, FCGBP, FIS1, FNDC3B, FOSB, FUS, GADD45B, GALNT6, GATM, GPM6A, GPM6B, GPR183, GRB14, GTF2H3, GYPC, HAL, HAUS2, HBB, HELLS, HLA-DQA1, HOXC6,
HOXD1, HPGD, HSPA2, INAVA, IRX5, ITGA4, ITGB4, JMJD1C, KLF6, KRAS, KRCC1, KRT23, LANCL2, LGALS3, LIMS1, LMO2, LSM5, LY75, MAMLD1, MAP2K6, MAP4K4, MAP7, MCL1, MED13, MET,
METRN, MFAP3L, MGLL, MRPL23, MVP, MYO5C, NAT1, NDRG2, NES, NID1, NLRP2, NNAT, NPIPB3, NR1D2, NR4A2, NUSAP1, NVL, PBLD, PCLAF, PCP4, PDCD4, PDZD8, PELI1, PLAAT3, PLAC8,
PLEKHA1, PLIN2, PLPPR1, PON2, PON3, PPARG, PPFIBP2, PPIB, PPP2R5E, PRDX2, PROM1, PRPF19, PRPF4, PRRG4, PTP4A1, PYCARD, QPCT, RAB14, RAD23B, RAPGEF2, RASGRP3, RBBP8, RCAN2, REEP1, REL,
RHOBTB3, RIOK3, RNASE2, RNF103, RNF167, RNH1, RPS4Y1, RUFY3, SDC1, SELENBP1, SELENOP, SEMA4C, SERPINA3, SERPINA5, SERPINB9, SERPINE2, SERTAD2, SGK1, SIX1, SLC38A1, SLC43A3, SLC47A1, SMARCA2, SNCA, SNX11,
SOSTDC1, SOX4, SPINK2, SPON1, SPON2, ST6GALNAC2, STAG2, SULT1C2, TACSTD2, TARBP1, TBC1D8, TBC1D9, TCTA, TFDP2, TFF1, THOC2, THSD7A, TM7SF3, TMBIM4, TMEM131, TMEM255A, TMEM87A, TMT1A, TOP1, TPD52,
TPD52L1, TSPAN5, TXN, TXNDC9, U2AF1, UBAP2, UGT8, VAMP8, VPS37B, VWA1, WDTC1, ZBTB18, ZBTB20, ZIC1, ZMYND8, ZNF160, ZNF274, ZNF3, ZNF331, ZNF536, ZNF544, ZNF721, ZNF91

Down-regulated or lower (245):
ABCC4, ACACA, ACAP1, ADAM9, ADH1B, ADIPOQ, AGAP1, AKR1B1, AKR1B10, AOC3, APOLD1, ASCL1, ASS1, ATP6V1D, BCL11B, BEX1, BEX3, C1QA, C1R, C1S, C2CD2, C3, C7, CADM1, CASP7,
CBX4, CCL20, CD34, CD69, CDKN1B, CEBPB, CFB, CFDP1, CHAC1, CHI3L2, CHMP4A, CHRDL1, CHRNA9, CNN1, COL5A1, COLGALT1, COMMD3, COPS7A, CPE, CRELD2, CXCL1, CXCL11, CXCL13, CXCL2, CXCL5,
CYP1B1, DBR1, DDR2, DENND4B, DEPP1, DHCR24, DHRS2, DIPK1A, DLK1, DMPK, DNAJC1, DPYSL2, E2F2, E2F5, EFEMP1, ENGASE, ENO2, EVI2A, F3, FCGR2B, FCMR, FGG, FHL1, FKBP11, FLI1,
FMOD, FSD1, FSTL1, G0S2, GABBR1, GAS1, GBP1, GBP2, GCH1, GFPT2, GLS, GNG11, GOLT1B, GPATCH8, GPR65, GPRASP1, GPX3, GREM1, GRWD1, GYG2, HMG20B, HMGCS1, HOPX, HSPA8, IARS2,
ID4, IDI1, IFI16, IFT27, IGFBP5, IGHMBP2, IL1B, IL6, IRF1, IRS2, ITGAE, ITGAV, JAG1, KRT10, KRT17, LEF1, LGALS3BP, LGR5, LHFPL6, LIPG, LMO3, LMO4, LPAR6, LRIG1, LSP1,
LYRM4, MAGEA1, MAGEA12, MAGEA3, MAGEA6, MECOM, MED7, MEIS2, MEX3D, MFSD12, MMP9, MN1, MRPS30, MSMO1, MXRA7, NDN, NDUFA6, NKX2-2, NOTCH1, NOTCH3, NPRL2, NPTXR, NPY, NR2F1, NUDT11,
NXN, OPN3, P3H2, P4HTM, PALLD, PCDH17, PCSK2, PDCD6, PDE4DIP, PFKP, PFN2, PHC1, PI3, PIK3CD, PKP1, PLA2G2A, PLEKHM1, PLIN1, PLS3, PNMA1, PNMA2, POLRMT, PRDX4, PTPRM, RABGGTB,
RAD1, RBM34, RCOR1, RPL36AL, RPL5, RPP38, RTRAF, S100A7, S100A8, S100A9, SCD, SCG2, SCN3A, SERPINB2, SF3B5, SFRP1, SLA, SLC12A7, SLC23A2, SLC39A14, SLPI, SMCO4, SOBP, SPARCL1, SPCS1,
SQLE, SRPRB, SRPX, STAB1, STEAP1, TBC1D16, TBC1D2B, TBP, TCEAL9, TCF21, THAP11, THAP12, THBS4, TIAM1, TIGAR, TIMM9, TLR4, TMEM135, TMEM147, TMEM158, TMEM267, TNFAIP2, TNFAIP6, TNFRSF1A, TNFRSF25,
TNIP1, TPP1, TRIB2, TRIB3, TRIM16, TSPAN8, TTC3, TXNDC15, UBQLN2, UPP1, UQCRC2, VAMP1, VAT1, VCAM1, WTAP, YIF1A, ZAP70, ZEB2, ZFC3H1, ZNHIT6

Gene list: Glutaraldehyde
